VMAC
Homo sapiens, Harmonizome dataset CM4AI KOLF21J CRISPRi Gene Perturbation Atlas

vimentin-type intermediate filament associated coiled-coil protein.  (NCBI Entrez Gene Database, 400673)

Set type: gene perturbation
Association: gene-gene perturbation associations by differential expression of gene A following perturbation of gene B
Measurement: gene expression by RNA-seq

Increased expression (258):
HGD, ACY3, AMN, C6orf58, FETUB, EPHA10, ARSH, TLDC2, WDR93, ASIC4, AADACL3, PIH1D2, PRSS22, RGS22, ANKRD61, GLUD2, SPINT4, C19orf38, EDN1, SMTNL1, ACTL10, LMX1B, ADAMTSL2, IQCN, POC1A,
MMP20, HLF, ITGAL, SLC44A4, COL20A1, IL11RA, CYP2E1, MUC1, LRGUK, NAPSA, SPAM1, FGD2, ROBO4, NPAP1, PI16, MAP3K7CL, ZNF503, NR1H4, BSND, NXPH4, SOX14, C11orf87, OTUD6A, GCKR, GUCY2D,
PCDH8, OR2AJ1, LCN12, UBA7, CA6, HCRTR2, LYNX1, PGBDF, OSGIN1, NCF1, OSR2, UCP1, KCNJ1, PRL, DMRTC1B, DPPA3, CIMIP2B, GOLGA6L7, PTH1R, ZAR1, RAG2, ABCC12, PROZ, WNT16, GATA1,
SMCP, COX8C, HAL, GGTA1, TBXT, DRC11, ZC3H11C, DEFB109B, LOC124903372, SMIM31, MYMK, LY6L, CFAP276, MEIOSIN, ALKAL1, CLXN, SHC4, PABPC1L2A, DSG1, TSGA10IP, ITK, LTBP2, OASL, CDX2, PCDHA8,
FOXD1, DNMT3L, CPED1, FAM3D, OR9H1, LRIT3, OOSP1, RBM44, NR0B1, TCF23, SH3TC2, MYH15, TPTE, TLR6, TLR1, DMBX1, SCRT1, SBK3, OC90, TTC36, VTCN1, PIK3C2G, ZC3H11D, CARD9, MAPK11,
RELN, DMTN, TCF21, TRPM8, CD84, CD8A, TMEM169, MAGED4B, TPPP3, RASL11A, TG, MAGEA12, PRAP1, LY9, HSPB7, OR3A3, RSPH10B2, APOC4, BTNL8, GLT1D1, C11orf97, AQP7, S100Z, KAZALD1, ENTPD2,
EXTL1, C2CD4B, KLK14, GAL3ST2, ACOX2, CCL27, COL17A1, IL19, OPRK1, CRHR1, KLF5, ITIH2, MYO1A, RNF130, CLEC14A, CPLX1, CNGB1, IGFBP1, NMUR2, RTP1, FAM216B, MMP23B, B3GNT3, MZB1, CCDC170,
SLC17A3, NPIPA8, DRC1, BRICD5, SMPD1, KRT78, CYP4A22, C10orf105, CLEC4A, LHX2, CEACAM20, BANF2, IFITM10, ANXA1, PPP1R3G, PADI4, LGALS14, DEFB135, RBP4, TXNDC16, RNASEL, KCNA2, TPRX1, OPTC, GPR150,
PRSS21, OR4E2, HEPN1, GALNT3, KCNE3, DRAM2, ZMYND8, PNPLA6, SEM1, MRC2, ST6GALNAC6, ING1, ZNF492, FAM43A, SOX10, IRAG2, TTYH2, COG5, RNFT1, GPX4, CCNC, ZNF891, PCDHGA11, SNX25, CBX8,
HES3, AKR7L, BLCAP, LRIG1, GTF2B, HEPHL1, SH3PXD2B, RHOBTB1, ZNF345, DPP9, DPF2, MED20, ERBIN, DDR1, PARD6A, LIMA1, DEPDC1, CCNK, KDM8, PSME3IP1, PRUNE1, CASD1, CNBP, TSLIG2, DELE1,
WSB1, NMRAL1, ACER3, ZMAT4, SRPK1, ZNRF2, MDH1, STX3

Decreased expression (137):
CDH22, WHAMM, HID1, NUDT17, MADCAM1, REC114, CBR3, EFNA1, GLIPR1L1, SHANK3, DRC8, MAP3K4-AS1, CPSF7, PIK3C3, GNRH1, CYP26A1, TMC3, C6orf120, AOC1, KCNE5, TMEM86A, HAPLN4, C11orf86, GYPE, GCNA,
LOC122539214, CFAP65, RETREG3, TNPO3, HSDL1, SLC12A1, FAM3B, WEE2, ENPP3, GABBR2, TNFAIP8L2-SCNM1, NFAM1, PEX11A, GBX1, PLET1, GABRB1, OR56A1, RAD51AP1, ANAPC5, PCDHGB1, HEG1, ZNF414, C11orf16, TMEM200B, APBB1IP,
MAB21L1, APOC2, OXGR1, MESP2, LHPP, NLRC3, MRFAP1L2, LSM12, OVCH2, INSL6, KLHDC10, SIRT2, PAQR6, LHFPL6, PCDHA12, AGAP1, IFITM1, PAFAH1B3, FLII, THAP3, TSPAN4, VPS37B, WDR76, FH, TIPE3,
EXOC3L2, SPARCL1, ST6GALNAC3, SNORC, BYSL, BPNT2, GFRA2, NPIPB6, ELAVL2, MAGEF1, RBMX2, WDFY2, ARL6IP5, NME9, CARNMT1, TRIM68, CCDC62, CD200R1, SCN7A, MOXD1, TES, HNRNPA1, DBNL, SLC30A9, SIVA1,
RHNO1, S100A13, POLN, C1QBP, RBMX, PXYLP1, CADPS, IL17RD, FAABTP, TGFB2, NUTM1, ANKRD52, CLPSL2, ACTG1, FAM161A, BFAR, NELL2, PROSER2, CPD, ATAD1, HSD11B2, RRAGC, PRELID3A, RAB11FIP3, MST1,
ADAMTS15, PLA2G4B, DRC10, INHBA, MAP4K2, TFCP2L1, TNFAIP3, TTPA, KCNAB3, KAZN, TMEM178B, MNS1
